Organism: Homo sapiens
Source: Enrichr library RummaGEO DrugPerturbations 2025
Set type: genes differentially expressed after treatment with a drug or compound
Resource: https://rummageo.com/

Up-regulated or higher (222):
ZNF268, CENPT, SFRP2, ZNF432, TBC1D3L, CEMIP, SPATA31G1, CLSTN2, DNAH1, ULK2, HMOX1, POU4F1, ZNF583, CYP7B1, FEM1C, DCUN1D2, CEACAM19, RBM26, ACTRT3, EMILIN2, PCDHGC4, TEFM, CHRM3, STC1, H2AC4,
SEMA4D, KCNC3, KCNJ14, HOXA5, PPFIA2, GTF2H1, ADAM12, ZIM3, UBAP1L, SCGB2B2, PPP1R12C, VN1R1, HTATIP2, MLNR, B3GALT1, MCOLN1, GLIPR1, RAB17, SUGT1, ZNF677, P2RX5, PRSS51, E2F8, ZFX, CD101,
LMO7, PROZ, UTP14C, ZNF506, FBXL12, ZNF17, ZNF671, ACADVL, TRIM52, THBS1, RIMS2, PCDHAC1, ZDHHC11, HPS5, PCDH10, SLC38A7, ACP4, VPS9D1, DECR1, SECISBP2, DOK6, IL18BP, CSPP1, FTL, MYLK2,
TAF15, TAGLN, ZNF701, ACTBL2, DRC3, ZNF653, ZNF417, ZNF880, ZNF559, SMTN, GHR, LUM, HCAR3, ZNF418, PM20D1, RNF227, GTF2IRD2B, UEVLD, GAD1, TP53INP1, IL17RE, CARD6, HOXA6, MCOLN3, MISFA,
PPIP5K1, ZNF814, TOX4, ZNF562, HSPBP1, TMEM220, AMOT, KRABD2, KCTD4, CYTH2, XKR6, MYOF, H2AC11, EPHA5, SYMPK, SLITRK5, KCNRG, LRIG1, IKZF3, TSG101, ZNF577, THBS4, VTN, LDHC, RYR2,
ZNF561, ZGLP1, ZNF426, ZNF317, ZNF543, KCND2, GRIK3, VPS53, PCDHGB7, FAM111A, NLRP9, YJU2B, COL12A1, RYR3, ZNF717, MCTP2, ZNF490, ZNF350, ARGLU1, ANKRD37, ZNF419, SRD5A1, ASB9, TRPV1, LIG4,
ZNF175, C3orf62, FDX2, NAIP, H2BC4, ZNF211, NFAT5, PMFBP1, SCAMP5, ZNF841, ZIC1, NAPSA, FBN1, FAM184B, LPAR6, ZNF266, ZC3H13, CLN5, ZNF440, PCDHA10, ZNF808, SYT1, CSRP1, PLAC8L1, RCBTB2,
CLEC18B, CHMP2A, CCN2, ZNF121, GALNT15, SPTY2D1, EPHA6, ZNF26, TNK1, CFAP44, EDNRB, HSPA2, NAA16, TMED7-TICAM2, ZNF154, ZNF586, H3C7, PCDHGB2, TMEM132B, ERVMER34-1, ZNF10, VEPH1, SMYD4, VWC2L, OR2AE1,
ZNF320, ZNF331, STXBP5L, ISL1, RIC3, EFNB2, GARIN1A, GGACT, DGKH, ANKRD36B, ZNF773, MSH4, PPP1R37, PCDHGB5, LRRN1, PTCHD1, MZF1, ZNF557, C2CD2, IGFBP3, SLC16A7, ID2

Down-regulated or lower (412):
A4GALT, ABCD2, ABCG1, ACADS, ACSL4, ACSL6, ACY1, ADA, ADAM19, ADAMTS3, ADCK2, ADGRB1, AFAP1, AHCY, ALDH1B1, AMER1, ANKS6, ANTKMT, ANXA6, APEH, ARHGEF25, ARID3A, ARL2, ARPIN-AP3S2, ARPP21,
ATP5F1D, AXIN1, AXIN2, B3GALNT1, B4GALNT1, B4GALT2, BAALC, BAD, BAHCC1, BCAR3, BCAS4, BCL2, BEND4, BIN1, BMP3, BRSK2, BTBD8, C17orf58, C8orf34, CACNA1H, CACNB4, CAPN1, CARD10, CBX2, CCDC85B,
CCND1, CDHR1, CDPF1, CDX2, CENPX, CHCHD10, CIRBP, CLDN4, CNTNAP1, COL9A3, COLEC12, CORO7-PAM16, CPNE1, CPSF4, CUTC, CXCL10, CYP4X1, CYP51A1, DBN1, DCLK3, DCXR, DEPTOR, DHRS3, DIPK1B, DIRAS1,
DIXDC1, DMRTA1, DNAH11, DNMT3B, DNPH1, DPH6, E2F1, EDARADD, EDEM2, EEF2KMT, EGLN3, ELFN2, EMILIN3, ENTPD6, EPB41L1, ETV4, FADS2, FAM163B, FAM78A, FASN, FBXL19, FBXO44, FDPS, FDXR, FEZF1,
FGFBP3, FKBP10, FLYWCH1, FLYWCH2, FOXA2, FOXK2, FREM1, FRRS1, FRZB, FUOM, GABRD, GALK1, GALNT12, GALP, GAMT, GDF7, GHDC, GK, GMNC, GPR153, GPR173, GPRIN3, GPS1, GPSM1, GSC,
HAPLN3, HAUS4, HCRT, HDAC11, HDDC3, HES6, HHAT, HHEX, HLA-DOA, HMCN1, HMGA1, HOXB13, HOXB9, HOXC11, HPCAL4, HTR3A, HTRA3, IAH1, ICAM4, IDH2, IDI1, IFI16, IFI35, IGFBP2, IL17RD,
IL18, IL18R1, IL4R, IMMP2L, INPP5F, INSIG1, INSYN1, IRF2BPL, ITPRIPL2, JAG2, JCAD, KAT8, KCNB2, KCNG1, KCNJ8, KCNQ2, KDM1B, KHNYN, KIF21B, KIF26A, KLF13, KLHDC9, L3MBTL3, LDLR, LGR5,
LHX2, LITAF, LOC102724560, LPAR1, LRATD2, LRP10, LRP8, LRRC20, LRRC3, LRRC45, LRRIQ3, LSM14B, LSM2, MAGED4, MAGEH1, MAPK12, MAPK3, MARCHF9, MARCKS, MCRIP2, MEOX1, METTL26, MEX3D, MGMT, MIMS2,
MNX1, MPG, MRGBP, MRPS34, MS4A8, MSMO1, MTMR4, MVD, MYC, MYCL, NCOA3, NDNF, NDRG3, NES, NFATC4, NFS1, NHERF2, NIBAN1, NIPSNAP1, NKX2-8, NME4, NOTCH3, NPM3, NPTX1, NQO2,
NR2C2AP, NT5C, NTAQ1, NTHL1, NYNRIN, OBSL1, OGFOD3, OGFR, OR51E1, OTULINL, OXLD1, P3H3, P3H4, PACSIN3, PAM16, PAPSS2, PAQR4, PBX2, PCOLCE, PCYOX1L, PCYT2, PDLIM1, PFKP, PGGHG, PHACTR1,
PHC1, PHOSPHO1, PHYH, PIK3AP1, PKDCC, PLA2G7, PLAC1, PLCD3, PLEKHG1, PNMA2, PNPLA3, POLR3E, POLR3K, POLRMT, POPDC3, PPDPF, PPP1R14A, PPP1R14C, PPP1R16B, PPP1R26, PPP1R9B, PPP4R4, PRDM13, PRDM8, PRDX5,
PRKCH, PRNP, PRPS2, PRR15, PTMA, PTPDC1, PUDP, PWWP2B, PWWP3A, PYCR1, QPRT, RAB11FIP3, RAB2B, RAB40B, RARB, RASSF2, RBM24, REEP6, RIMS4, RMI2, RND2, RNF144A, RNF187, RNLS, ROGDI,
ROMO1, RPL18A, RPL27, RPP25, RPRM, RPS15A, RPS21, S1PR1, SALL2, SAMD13, SARDH, SCD, SCML1, SDC1, SDC3, SELENBP1, SEMA4B, SGPP1, SGPP2, SH2B2, SH2D5, SH3PXD2B, SHC3, SHISA2, SHOX2,
SLC25A1, SLC25A10, SLC25A6, SLC26A6, SLC2A12, SLC2A4RG, SLC2A6, SLC66A3, SLC7A3, SLCO4A1, SMIM3, SMURF2, SNCA, SNCG, SNPH, SNTA1, SNX10, SNX21, SP8, SPANXN3, SPRY1, SQLE, SRD5A3, SSH3, SSTR3,
SSTR5, STARD4, STK11, STUB1, STX2, STXBP6, SULT1C4, SYDE1, SYT7, TBC1D16, TBL3, TCF7L1, TCFL5, TENM1, THRA, TIMP1, TMC6, TMEM161A, TMEM171, TMEM177, TMEM179, TMEM229A, TMEM37, TMEM65, TMOD1,
TMPRSS13, TMT1A, TP53I11, TRABD2B, TRAF7, TRAP1, TRIB1, TRIB3, TRIM6-TRIM34, TRIM65, TRIM8, TRMT2B, TSPAN18, TSPO, TUBB2B, TUBG1, TUFM, TYSND1, UNC93B1, UQCR11, VAV3, VGLL3, VIM, WIPI1, WNT3,
XPO6, XYLT2, YDJC, ZBTB16, ZFP64, ZFP90, ZMYND19, ZNF354C, ZNF488, ZNF598, ZNF711, ZNF730

Gene set: GSE128076 2 V 3 DOXYCYCLINE HUMAN
Study: GSE128076
